# Amiodarone-147 mg/kg in CMC-Rat-Liver-3d

Organism: Rattus norvegicus
Source: Enrichr library DrugMatrix
Set type: genes differentially expressed in rat or human cells and tissues after a compound
Resource: https://ntp.niehs.nih.gov/drugmatrix/

Up-regulated or higher (314):
Psmb9, Sod2, Npm1, Sc5d, Cd14, Hadhb, Ephx2, Pdia3, Masp2, Azgp1, Acsm2, Slc25a20, Eif4ebp1, Tmt1a, Nploc4, Asgr1, Cd36, Tmem134, Sod1, Ctsl, Hoga1, Cops4, Ccl6, Mrfap1, Gfm1,
Plac8, Psma5, Psmd3, Pmpca, Cxcl9, Nudt7, Acsl3, Itih3, Fmo5, Herpud1, Cfl1, Txn1, Dhtkd1, Acads, Cth, Hpn, Pdlim1, Cox5a, Clu, Cd74, Cidea, Cebpa, Dcxr, Wdr83os, Pgrmc1,
Mst1, Hacl1, Orm1, Aig1, Snx3, Usp5, Ace, Aldh3a2, Adamtsl4, C5h1orf50, Magt1, Mrpl15, Jtb, Abcc2, CES5, Ninj1, Abhd14b, Rpsa, Gabarap, Gsta2, Rack1, HSD3B, Pccb, Plrg1, Ctss,
Irf7, Rab11a, Ciapin1, Kynu, Aif1, Gstt3, Acadvl, Sub1, Haao, Rnh1, Apcs, Akr1d1, Rmnd5a, Pex11a, Ranbp1, C9, Nedd8, Fbp1, RT1-DMb, RGD1564906, Ebp, Psma6, Apoe, Cyp3a9, Nr1h4,
Akr7a3, Hacd2, Stmp1, Cyp7a1, Arf5, Rb1, P4hb, Lgals3bp, Masp1, Gne, Net1, Rps3a, Gamt, Apoa5, Tyrobp, Ly86, Pnp, Ebpl, Pawr, Cyp2c6, Selenof, Vdac2, Bzw1, Timm23, Psma1,
Pitpnb, Acsl4, Tnf, G3bp2, Ivd, Oas1k, C1qb, Cyp4f6, Wsb2, Cd53, Pgk1, LOC100910973, Plekhb1, Ehhadh, Rex1bd, Tat, Slc27a2, Pgam1, Sult1e1, Stradb, Lamp2, Glyatl2, UGT1A6, Fabp1, Cenpi,
Cyp3a18, Nqo1, Ak3, Atp5pb, Hsd17b2, Acadl, Tmed2, Canx, Atp5f1d, Smad5, Cyb5a, Apoc1, Clpx, Hck, Pbld1, Golga7, Ap2m1, Echs1, Psme2, Npepl1, Uso1, Acaa1b, Grpel1, Mif, Cept1,
Ctsc, Snw1, Psmc5, SULT1C1, Pgrmc2, Pdia4, Cyp2a2, Mlycd, Cdh1, Cavin3, Cdc42, Tmbim6, Cyp2c22, Mtarc2, Tram1, Igfbp2, Hibadh, Pttg1ip, Ei24, Cyp3a23-3a1, Psmc4, Ces1c, Eci3, Cd63, Litaf,
Slc10a1, Atrn, Mrpl17, Tubb4b, Alad, Acadm, Retsat, Tgm2, Vnn1, Crat, Akr1a1, Psmc2, Ndufb10, Slc22a1, C1qa, Psmg1, Crot, Psma4, Acox1, Cxxc5, Cyp2e1, Rpl10, Pdia5, Clk4, Ppp2r1b,
Abcb11, Ephx1, Cpt2, Adtrp, Polg, Hprt1, Slc25a30, Cycs, Suclg1, Foxa2, Shmt2, Srsf5, Gmppa, Churc1, Cp, Akr1c14, Atp1b1, Ppp1cb, Adh4, Pabir1, Adh1c, Hsd17b6, Macrod1, Ube2b, Psme1,
Ibsp, Csad, Cstb, Slco2b1, Prps1, Rapgef4, Pon1, Pkdcc, Fkbp1a, Fabp7, Osgin1, Tmem14c, C4bpa, Copz1, Eef2, Rraga, Sgta, Id3, Hmgcs1, Hp, Irf9, Copa, Stat1, Clec4f, Slco1a1,
Apoa2, Enc1, C1qbp, Tent2, Plpp3, RT1-Da, Tmem176a, Ssr4, Hnrnpk, Txnip, Ppm1a, Pigr, Ube2l6, Psmb10, Rad23b, Irf1, Gjb1, Wfdc2, Decr1, Il1rap, Psmc1, Napa, Ftcd, Fbxo9, Usp18,
Atp5mc2, Commd5, Tm4sf4, G6pc1, C1qc, Ndufs7, Inmt, Slc6a13, Wbp2, Acaa2, Swi5, Sec11a, Psmd2, Col18a1

Down-regulated or lower (286):
C3 Fmo1 Zfp36l1 Slc22a18 Psma2 Pecr Mgat4b Eif5b-ps1 Uox Fetub Uqcrh Notch2 Tpcn1 Mmp2 Rpl35a Mrpl42 Tpt1 Acly Gckr Rps19 Srd5a1 Ugdh Ltap1 Upb1 Acsl1
Etfb Cyp1a2 Luc7l2 Rnase4 Tbca Hnrnpm Sptbn1 Comt Msmo1 Hmgn1 Lipc Map2k5 Gc Srsf11 Rdh11 Serpind1 Vtn Ldha Atp5f1a Gclc Sdhb Mrpl32 RGD1565157 Ccdc126 Lcat
Slc39a8 Dio1 Il6r Msrb1 Aadac Spp2 Gcgr Idi1 Rbis Nt5e Rdh7 Gldc Serping1 St3gal6 F10 Mgst1 Bri3 G0s2 Pc Col4a1 Rpl23 Abcc6 Chchd3 Pfkfb1 Kdelr1
Rps7-ps20 Mcee LOC120101643 Perp Rida Nr0b2 Rpl29 Tfrc Irak1 Hspa8 Alb Rpl6 Slc37a4 Mat1a Serpina3c Cyp2c11 Zfand6 Marchf6 Pfdn5 Tmed7 Glul Ddc Hspa5 Pon2 Nfib
Rarres2 Fgb Lypla1 Enpep Sert1 Scp2 Cd302 Glod5 Mbl1 Slc19a2 Cops9 Clk3 Bsg Prph Mtarc1 Dusp2 Smim14 Uqcrc2 Cyp51 Ttn Nsdhl Septin2 Lrpap1 Prdx4 Adi1
Os9 Mrpl53 Popdc2 Tmem205 Ppp1r3c Mxd4 Sts Stt3b Nrep Grhpr Stmn1 Hypk Ifngr1 Mdh1 Rps20 Khk Rsrc2 Baz1b Lmbrd1 Mrps33 Tm9sf2 Tmem150a Atf3 Cpb2 Psmb4
Hao2 Nit2 Park7 Ang Mrpl16 Uqcc2 C13h1orf115 Cpq Slc40a1 Havcr1 Hadh Rps6 Cmbl Nlgn2 Gbe1 Lman1 Csrp1 Hsd17b10 Gnmt Vps51 Ergic1 Hspe1 Rps15 Rps8 Acox2
Kcna2 Baat Pts Tgoln2 Ghdc Dapk1 Ugp2 Dnaaf9 Apoa1 Tmem256 Samm50 Aadat Hmga2 Sar1b Tspan31 Scn4a Cxcl12 Lamtor2 Dgat2 Bkgd Sult2a1 Vegfa Abcb6 Adhfe1 Acta2
Tmem50a Cox7a2l Hmgcr Ethe1 Tacr1 Cpt1a Ndufv2 Kdelr2 Oaf Dexi Stard10 Fasn Lage3 Amacr Eif5 Tmpo Gspt1 Serpina3m Isca2 Atp5f1c Atp5mc3 Pxmp2 Pah Pmvk Tars1
Kmo LOC685548 Nnt Rpl39 Pck1 Sephs2 Cideb Vkorc1 Papss2 Ltbp4 Ndufb8 As3mt Enpp3 Selenop Rps11 Rps17 Ppa1 Dynlt3 Proc Prodh1 Gstm1 Gsta3 Maob Nptxr Rpl32 Sdc2
LOC679725 Amfr Inhbe Adora3 Acss2 Sparc Ssna1 Mrps5 Stac3 Tsc22d1 Banf1 Lrp1 Gnpnat1 Pef1 Sult1a1 Atp5mf Pgap6 Cdc50a Cox7b Ca3 Gck Sdf4 Ubl3 Hrg Tmcc2
LOC498277 Itpa Prodh2 Itih4 Mvd Ndufa5 Mpc1 Pemt Fth1 Ldhal1
